Set: Rat hippocampus dentate gyrus 18 months vs 28 months GSE21681 aging:357
Species: Rattus norvegicus
Database: Enrichr library Aging Perturbations from GEO
Study: GSE21681
Set type: genes differentially expressed between older and younger samples
Resource: http://www.ncbi.nlm.nih.gov/geo/

Up-regulated or higher (375):
L1cam, Eif3f, Selenow, Tf, Ergic3, C1qa, Pgbd5, Cd63, Hdac11, Cnrip1, Grina, Aco2, Pam16, Anapc5, Tubb4a, Uqcr10, Bmerb1, Chchd10, Ctxn1, Tomm40, Hspbp1, Ubc, Uba52, Gabarap, Got1,
Ppib, Ndufb10, Tmsb4x, Tmem132a, RT1-Ba, Rab11b, Fcer1g, Prmt1, Stmn4, Ppp1r11, Cck, U2af1, Sptbn2, Ctsh, Cisd1, Mapk8ip1, Stip1, Atp1a1, Dbndd2, Ctsd, Rpl38, Slc17a7, Arl6ip5, Stmn3, Sdc4,
Pdap1, Cmtm5, Tpi1, Mprip, Manf, Park7, Rpl27, Phpt1, Mrpl54, Gpi, Pbx2, Adgrb3, Ncdn, Hexa, Psap, Shank3, Tnpo2, Wdr1, Cox7b, Stub1, Aplp1, Git1, LOC100360491, Rpl10, Cnp,
Trir, Bap1, Gpnmb, Tecr, Uba1, Fxyd1, Iscu, Clstn1, Rps28, Coro2b, Igsf8, Sncb, Dusp3, Map1lc3a, Rpl35, Hibadh, Ets2, Gstm7, Csrp1, Prdx2, Rpl37a-ps12, Retsat, Ddt, Gapdh, Uqcr11,
Rell2, Calr, Ntan1, Cryab, Romo1, Tmem176a, Jph3, Ctsa, Qdpr, Mgp, Vapb, Plppr2, Glul, Rack1, Plekhb1, Ndufb9, Olig1, Hnrnpl, Rps17, Ptprn, Coa3, Atp6v0c, Dgkz, Fxyd6, Abcd3,
C4a, Caly, Rps15, Efnb3, Gng3, Trappc2l, Tomm7, Ube2m, Rps18, Selenom, Swi5, Vim, Ociad1, Aprt, Fus, Atp1a3, Rpl6, Ddrgk1, Gstm1, Ilk, Gna12, Adgrb2, Aldoa, Coch, Ppt1,
Rpl41, Dnpep, Gfap, Vamp2, Zmiz2, Sult4a1, Bex1, Syn1, Ctsb, Atp5mf, Bcap31, Agt, Npdc1, Mlf2, Nnat, Chga, Hsd17b10, Pygb, Limd2, Praf2, Oxr1, Rab3a, Nop53, Ppp1ca, Bsg,
Prelid1, Atf4, Cox5b, Fbxo6, Ndufs5, Anxa5, Gstp1, Ndufb4, Anxa6, Scn1b, Syp, Cend1, Tmem176b, Pink1, Serping1, Commd9, Fau, Ppfia3, Uqcc2, Tmem35a, Pdia3, Cdh13, Pcsk1n, Rps27, Resp18,
Gpx4, Rpl13a, Prkar1b, Pitpnm1, Psmc3, Trim28, Rps14, Gjb6, Rpl28, Ypel3, Naxe, Napa, Rpl19, Mea1, Cops9, Pde2a, Atrnl1, Aldh2, Rnaset2, Mbd3, Ubl5, Retreg2, Aldoc, Qars1, Tceal3,
Tacc1, Ndufs7, Mien1, Fkbp8, Trappc3, Ap2b1, Lrp1, Rps5, Abhd17a, Eif6, Ctsf, Sec61g, Ndufv1, Rabac1, Cnih2, Bcas1, Cope, Cpne6, Gstm5, Tceal6, Rnasek, B2m, Rbbp4, Gadd45gip1, Hbb-b1,
Pea15, Sec61b, Ftl1, Sap18, Dbp, Chi3l1, Map1a, Mrps18a, Mt3, Snapc2, Myl12b, Ptgds, Uqcrc1, Pkm, Plaat3, Atp13a2, Micu1, Ndufb5, Maf1, Prxl2a, Npc2, C1qc, Ube2q1, Nsg2, Ndufa12,
Uchl1, Mmd2, Ndufs2, Tsc2, Ppp2r1a, Cdc37, Ly6h, Pcp4, Fuca1, Kifc2, Ntsr2, Hras, Prkcg, Rplp0, Itih3, Eno1, Gpx1, Rpl29, Mboat7, Ndufa1, Syngr3, Ddit4, Septin5, Fis1, Prpf19,
Rps12, Erp29, Fez1, Atp1b2, Rpl12, Brsk1, Septin4, Cd74, Edf1, Dbn1, Csnk2b, Timm13, Icam5, Thy1, Pbx3, Apod, Hspa4, Gnb2, Sfxn5, Sirt2, Taf10, Nrgn, Dynlrb1, Ckb, Ddx6,
Apbb1, Fmnl1, Clu, Snrpg, Ly6e, Grcc10, Rpl26, Crip2, Micos13, Gprin1, Ifi27, Cuta, Ndufb6, Dusp26, Atp6v1f, Eid1, Rps10, Sh3bgrl3, Hspd1, Aqp4, Tpd52l1, Rps29, Rundc3a, Mink1, Gstk1,
Mlc1, Ech1, Arpc4, Ap2m1, Atp5f1d, Zfas1, LOC100363838, Rpl10a, Mif, Dtx3, Capns1, Ppp1r9b, Cdo1, Slc6a20a, Ptov1, Atp5f1e, Prkcz, Gnb1, Nucb1, Igfbp7, RT1-Da, Syt5, Anapc2, Dync1h1, HBA1

Down-regulated or lower (225):
Abi2, Acsl4, Actr2, Akr1a1, Ano3, Ap1ar, Apc2, Apmap, Arf3, Arl15, Armcx2, Arpc3, Atg4c, Atp1a2, Atp1b1, Atp5f1a, Atp5mc3, Atp5pd, Atp6ap2, Atp6v0e2, Atp6v1b2, Atp6v1d, Bad, Bcl11b, Bex3,
Bhlhe22, Btbd1, Btg1, C1qbp, Calm1, Calm2, Capn7, Cbx3, Ccdc47, Cct4, Cct6a, Cdk17, Celf4, Cert1, Chgb, Chmp5, Cmas, Cnbp, Cnr1, Commd8, Cox4i1, Cox6c, Cox7c, Cpe, Crym,
Cst3, Ctss, Dgkb, Dld, Dynlt3, Eef1a1, Eif3m, Enc1, Eno2, Epha4, Fgf13, Foxg1, Foxj3, Fth1, Gabrb1, Gabrg2, Gng10, Golga7, Gpm6a, Gpm6b, Gprasp1, Gria2, Hmgn1, Hmgn3, Hnrnpa0,
Hnrnph1, Hnrnpk, Hnrnpm, Hspa5, Hspa8, Ids, Itfg1, Itm2b, Itpr1, Kras, Ldhb, Lhx2, Lmbrd1, Luzp2, LOC100912222, Ilrun, LOC503175, LOC683751, Lratd1, Lrp12, Lrrc58, Magee1, Map2k1, Matr3, Mcts1,
Mdh1, Mmd, Morf4l1, Mrfap1, Msantd4, Msmo1, mt-Co1, mt-Co2, mt-Cytb, mt-Nd1, mt-Nd2, Nalcn, Nap1l5, Nckap1, Ndfip1, Ndrg2, Ndrg4, Ndufc2, Nebl, Nedd8, Nptn, Nptx1, Nr3c2, Nrn1, Nrsn1,
Ola1, Olfm1, Pcdh20, Pcdhga1, Pgam1, Pgm2l1, Pja2, Plcb1, Ppp1cc, Ppp2cb, Ppp3ca, Ppp3cb, Prnp, Psmc5, Ptn, Rap1gap2, Rapgef2, Rapgef5, Rbbp7, Rbfox1, Rbm3, Rev3l, Nbea, C5h1orf216, Rgs7,
Rheb, Rnf14, Rpl18, Rpl5, Rpl8, Rpl9, Rpn1, Rps15a, Rps23, Rps25, Rps3, Rps3a, Rps4x, Rps6, Rps7, Rtca, Rtn1, S1pr1, Sar1a, Saraf, Sdcbp, Selenot, Serinc1, Set, Skil,
Skp1, Slc25a3, Slc25a4, Slc25a5, Slc30a3, Slc6a15, Snap25, Snap91, Snca, Snx3, Spcs1, Sri, Srp14, Ssx2ip, Stmn2, Stx7, Stxbp6, Synj1, Tacc2, Tceal9, Tcp1, Tcp11l2, Thumpd1, Tmcc2, Tmx1,
Tmx4, Tnk2, Tppp, Tpt1, Trim35, Tspan7, Ttc3, Ttr, Tuba1c, Tubb2a, Uba3, Ubb, Uso1, Usp14, Vapa, Wdr13, Ywhag, Ywhah, Zfand5, Zfand6, Zfp330, Zfr, ZH16, Zranb2, Zwint
